Organism: Homo sapiens
Source: Harmonizome dataset Tahoe Therapeutics Tahoe 100M Perturbation Atlas
Set type: drug perturbation
Association: gene-drug perturbation associations by differential expression of gene following drug perturbation
Measurement: gene expression by RNA-seq

Increased expression (100):
HSP90AA1, HSP90AB1, P4HA1, PHLDA1, HILPDA, EGR1, UBC, TXNIP, AREG, SLC2A1, GAPDH, TSC22D2, GOLGA4, TOP2A, BIRC3, RPS6, ITGA2, RPL4, SGMS2, ATXN1, LOC102724023, ITPKC, NFKBIA, RPL3, DSCAM,
RPS8, RPL21, CPOX, PABPC1, BRD2, SRRM2, EGFR, EEF1A1, DDIT4, RPS2, AKAP9, YAP1, ARHGAP42, RPS12, FOS, MAN1A1, BCLAF1, NFKB1, NPM1, MACF1, CENPF, SNX9, TES, GSK3B, NKTR,
ANXA1, P4HB, HERPUD1, TOB2, FOSB, UBA6, DPY19L1, TGFBR2, SEC24A, EPS8, SMARCA5, EEF2, LIMA1, ENO1, CLIP2, HDGF, ARFGEF3, FHIP1A, SPRED2, SREK1, SUPT16H, POLR2A, ZFP36, DIAPH1, GPAT3,
SRRM1, TPM3, RALA, RYBP, GPBP1, PNN, SON, SPAG9, ELF3, MPP2, PCBP2, EIF5AL1, FAT1, SLTM, GCLC, SESN2, KDM6B, VEGFA, ARRDC4, IER2, NUP58, SEC23A, FAM120A, RAPGEF2, NAALADL2

Decreased expression (100):
CD55, HSPA5, LAMB3, TPT1, GPRC5A, RPL35A, TMSB10, FRAS1, HMGA2, SERINC5, ACTG1, HDAC2, FERMT1, FHIT, CUX1, VCL, ANXA2, RAD51B, RPS24, IMMP2L, MGAT5, SCD, KLF5, HNRNPA2B1, MTAP,
RPL34, RPS29, TAF1D, DSPP, UBE3C, NAP1L1, AGAP1, RCOR1, HSPD1, DENND1A, MAML3, PDLIM5, MTHFD1L, EZR, TPM4, PRRC2B, CDK13, STRN3, EXOC4, LRP8, ZCCHC7, ZBTB7C, CD36, HNRNPH1, RSL1D1,
AKAP12, TAS2R14, S100A6, MPRIP, HNRNPU, RERE, SMYD3, MDN1, RPL26, ERC1, IER3, MARK3, PATJ, CDC42BPB, LRPPRC, RPS6KA5, NT5DC3, RTN3, ACTN4, ARF1, CMSS1, NPR2, APP, RPS15, ANKRD17,
DDX5, STT3B, MARCHF6, RAB10, JARID2, SBF2, CD9, DDX3X, TNPO1, CCND1, PTMA, CMIP, KRT18, TUBB4B, KLF3, EIF3E, BMP2K, PERP, RHEB, SKAP1, RPL38, AGPAT3, ITGB4, S100A11, TTC17

Gene list: Belumosudil (mesylate)_SW48
Belumosudil (mesylate) perturbation in SW48 cell line (Tahoe Therapeutics)
